# GSE254848_4_v_3_ptges_mouse

Organism: Mus musculus (genes given as human orthologs)
Source: Harmonizome dataset RummaGEO Gene Perturbation Signatures
Set type: gene perturbation
Association: gene-gene perturbation associations by differential expression of genes across RNA-seq samples from NCBI GEO
Measurement: gene expression by RNA-seq

proximal colon ad wt 10 weeks sample strain sex male age vs proximal colon b6d ko 10 weeks sample strain sex male age ptges1 (RummaGEO, )

Increased expression (522):
ABITRAM, ABRACL, ACSF2, ACSL3, ACTR3, ACVR1, ACY1, ADAMTS15, ADAMTS3, ADCY2, ADNP, AGBL5, AHNAK2, AKR1E2, ALDH7A1, ALG8, ANG, ANKRD63, ANO6, ANP32A, ANXA11, APEX2, APLP1, APOA2, APOB,
ARAP1, ARHGAP1, ARMH4, ARSB, ART4, ASAH1, ASAH2, ASAP1, ASB4, ASTE1, ATF6, ATP2C1, ATP2C2, AZGP1, B3GNT6, B4GALT3, BAHD1, BCOR, BEND7, BEST1, BICDL2, BMP5, BMP8B, BRD1, BSPRY,
BST1, BTBD1, BTRC, C11orf24, C1orf162, C1orf50, C1orf53, C1QTNF12, C1QTNF6, C2CD4A, C5AR2, CAMK2N1, CAMSAP3, CAPN2, CAPN8, CAPZA1, CARNMT1, CASKIN2, CAST, CBR1, CBR3, CCDC122, CCDC157, CCDC158, CCDC171,
CCDC28B, CCDC32, CCDC71L, CCDC91, CCL27, CCN3, CCNJL, CCNL1, CCNYL1, CD14, CDC26, CDC42EP4, CDH24, CDR2, CDSN, CDV3, CEBPB, CELSR1, CELSR2, CEMIP2, CEP85, CERK, CFAP74, CGREF1, CHAD,
CHCHD2, CHD9, CHEK2, CHN2, CHPF, CHRNB3, CKMT2, CLCN4, CLDN4, CLIC6, CLINT1, CLN8, CMTM6, CMTM8, CNKSR3, CNP, COL4A6, COLEC11, COP1, COPA, COPZ2, COQ2, CPN1, CPS1, CPVL,
CRACDL, CREB3L1, CRIP1, CRYBG3, CSAD, CTNNAL1, CTSH, CTTNBP2, CTXND1, CX3CL1, CYB5R1, CYP2R1, CYTIP, DAP, DAPK1, DCP2, DDX47, DFFA, DHRS7B, DHX40, DIXDC1, DMGDH, DMTF1, DNAJC10, DNASE1L2,
DPP3, DSG3, DUSP11, DUSP23, DYRK2, DYSF, EEF1G, EFHC1, EFNB3, EGF, EGFR, EIF3J, EIF3M, ELAPOR1, ELF4, EML4, ENKUR, ENTPD2, ENTREP1, EPAS1, EPDR1, EPHB2, EPS8L1, ERLN, ERRFI1,
ETV5, EYA2, F2RL1, FAAP20, FAM114A1, FAM171A1, FAM219A, FAM241A, FANCC, FANCG, FAT2, FBXO33, FGD6, FGGY, FGL1, FLRT3, FLYWCH2, FOXA1, FOXD2, FRA10AC1, FZD3, FZD7, GALR2, GAPDH, GAREM1,
GAS2L2, GCC1, GCH1, GCHFR, GDE1, GNAL, GNPAT, GOLGA5, GPBP1L1, GREP1, GRIP1, GULP1, HBEGF, HEATR5A, HGSNAT, HILPDA, HMGA1, HMGB1, HMGN2, HNRNPA0, HOXB8, HP1BP3, HR, IAH1, IGSF23,
IGSF9B, IKBIP, IL11RA, IL36B, ILF2, INO80, INTS4, IRAK4, IRF2BP2, ISOC2, ITGA10, ITGA2, ITGA6, IVD, IVNS1ABP, IYD, JPT2, KATNA1, KCMF1, KCNE2, KCNE3, KCNF1, KIF12, KLF4, KLHL12,
KLHL42, KPNA2, KREMEN2, LACC1, LDAH, LGALS2, LHFPL2, LIMCH1, LIPT2, LRATD1, LRFN4, LRRC31, LRRC46, LRRK1, LTA4H, LY6D, LY6E, LY96, LYRM7, MAGED1, MANSC1, MATN2, MBD1, MCFD2, MEIS3,
METAP1D, METTL23, MFAP3L, MFN1, MGAT4A, MGAT5, MIGA1, MMP14, MMP28, MNS1, MOB3C, MON1A, MON2, MORN2, MRAP2, MRI1, MRPL27, MRPL3, MSANTD1, MTMR11, MTMR7, MUC17, MUC2, MUC4, MUL1,
MYO7A, MYOF, MYRFL, NBEAL2, NCEH1, NDUFA12, NDUFAF2, NEK3, NEK5, NFE2L3, NPC1, NPY, NR4A3, NRG1, NSA2, NUDCD1, NVL, NXPE4, OBSCN, ODAD1, OOEP, OXCT2, OXSM, P3H1, PAG1,
PAK1IP1, PAK6, PAQR8, PAWR, PCBD2, PCBP2, PCDH17, PCDH20, PCDHGA11, PDE11A, PDE8A, PDIA5, PGBDF, PGM1, PHB1, PHTF1, PI4K2B, PICK1, PIWIL4, PLAC9, PLAU, PLCD3, PLCH2, PLEKHA1, PLEKHA6,
PLEKHG1, PLEKHM3, PNP, PNPLA1, PNPO, POLD3, PON2, POP4, PPFIA4, PPM1H, PPM1J, PPP1R3E, PPP2R1A, PRDM16, PRKCA, PSMB5, PTDSS1, PTGER4, PTGES, PTTG1, QDPR, QNG1, QSOX1, RAB3GAP2, RAB6B,
RAD1, RAP1GAP, RAP1GDS1, RAPGEF3, RAPGEF4, RASGRF2, RBM15B, RBM38, RBM45, REC8, REN, REXO2, RGS2, RHOD, RIOX2, RMDN3, RNASE1, RNASE4, RND3, RNF152, RNF214, RNF217, RNF41, RNPS1, RPL21,
RPL26, RPL29, RPL3, RPL30, RPL35A, RPS18, RPS2, RPS3A, RPS6KC1, RPS7, RPS8, RTN2, RUNX1, S100Z, SACK1E, SCARF1, SCN2B, SEC23IP, SETD4, SETDB1, SFPQ, SFT2D1, SH2D4A, SH3BGRL3, SHH,
SHISA2, SHKBP1, SIAH2, SIDT1, SIPA1L1, SLC1A5, SLC25A47, SLC25A51, SLC35C1, SLC35G2, SLC39A11, SLC39A2, SLC40A1, SLC43A1, SLC7A7, SLC7A8, SMIM8, SMOC2, SMOX, SNAPC1, SNX6, SORD, SORL1, SPTBN2, SSTR1,
ST3GAL4, ST6GAL1, ST6GALNAC2, ST7L, STC2, STK17B, STON2, STRIP2, STYK1, SYDE2, SYNE4, SYT5, SYT7, TAF2, TCEA3, TCEANC2, TDG, TDRD1, TEKT5, TENM4, TENT2, TENT5A, TGFBR2, THBS4, TLCD3A,
TLNRD1, TMA7, TMEM117, TMEM128, TMEM131, TMEM174, TMEM254, TMEM260, TMEM44, TMEM50A, TMEM67, TNFRSF19, TOX4, TPPP, TRAF4, TRAF7, TRIM16, TRIM29, TRMO, TRUB1, TSLIG3C, TSNAX, TSPAN11, TUBA1C, UAP1L1,
UBQLN4, UNC13B, UNC5A, UQCC6, USP27X, USP33, USP35, USP43, UTP11, VILL, VSIG2, WDR17, WDR97, WFDC2, XK, YBX3, YY1, ZDHHC21, ZFP14, ZNF213, ZP2, ZZZ3

Decreased expression (490):
SLC35D2 MAPKBP1 B2M FES ZDHHC24 SH3BGRL2 ITLN1 HDAC1 VPS37D SERAC1 PLBD1 NGRN REP15 TTC34 RHOBTB3 MS4A12 ZDHHC4 SPATA19 NUBP1 GNG10 GALNT9 MTNAP1 C16orf78 NUDCD3 SLC9A8
TNFSF10 VCPKMT GPC2 MICU3 BPIFB1 CFAP57 NACC2 UBIAD1 RAB17 KLHL27 POC5 HAND1 KDR SMIM19 ACAN ALPL ETFRF1 PHGR1 PKDREJ FEZ2 IFT46 KLHL33 WDFY4 MMP7 SLC5A6
RAB3B MAPDA PODN TACR1 PIK3R6 BTLA EGFL7 CERS5 ULBP1 RAB19 TIE1 C1orf159 TEAD2 HCAR1 TBC1D9 SYCP1 MTIF3 UNK OCIAD2 HTR1B SLC6A4 KLHDC9 UNC45A PEX5L RFTN1
SLC2A9 SLC9A3 PTGR3 ALAD PSMB8 NLN QPCT APBA1 FAM53B FMO1 NUDT18 TOR3A SEMA5B KAZN MRGPRF TBK1 LIMK1 LGALS8 COL20A1 N4BP2 CFAP54 ICOSLG CHAC2 HEXB GATM
PLOD3 COL11A2 CMTM5 SPAAR WASF2 KBTBD12 MBLAC1 FAM111A ANKRD50 SLC43A2 NUDT16 GALNT6 NHLRC1 SGCA HYAL3 FLT3LG LRRTM1 WDR83 MTUS1 CRYZ APOBR NFIB GPHRA ECE1 PCDHAC2
GTPBP10 DOLPP1 CD33 PEBP1 LOC124904660 JAG2 CRAT ENO2 TRIM11 MORN5 BCKDHB SPATA20 SFI1 GP2 RAB31 DUOXA1 TEX9 CCNDBP1 USP30 NPW SLC3A1 SCN1B SHPK LAPTM4B CREG2
TESC CRPPA LST1 PRDM9 PIK3C2G OR52D1 ZNF414 CACNA2D2 ABCA5 NOPCHAP1 MASP2 GLP2R NPTX2 PPT1 MYORG KLK4 ITPKA DYNC2I2 MRPL15 PTPN5 PSPH TBC1D23 PEAR1 CADPS2 BLOC1S6
NETO1 MS4A10 ACOX3 MLIP CAGE1 DYNLT2 BTBD9 MMP25 SSBP2 ITIH6 TSR2 AGMO IFI44L SALL3 TBC1D24 TRIM40 NMT1 MAN2A2 PNLIPRP1 CRACR2A C8orf82 DPP7 HCST TM7SF3 CFAP58
RDH13 IL2RA XCR1 MPIG6B DLK1 JAML NOTCH4 SLC25A29 STX2 ATP1A4 CATIP SGSH SNX7 PLSCR2 CPLX2 RHBDD1 TIFAB HLA-DMB ST6GALNAC4 OXSR1 GPATCH11 HTRA3 C1QL1 LCMT2 PARP1
PPP3CC EBPL HAL GYG1 RTN4RL1 FNTB CNNM1 RIMS4 SPATA31F3 SOX12 CLEC9A SCPEP1 HDHD3 C8orf48 TMEM53 PRKAG2 TMEM203 RAB3GAP1 GON4L TGM7 GPX3 MARCHF8 RRAGD PIGR ADARB2
ARSK HEBP1 MS4A18 PLPP1 PLA2G6 PGAM2 LGI4 RERGL TRIM26 SEPTIN9 C1S H3-4 MSLN RMDN1 HOMER2 OSBPL7 WDR62 C12orf42 ABHD14B CD93 STAG3 RDH16 CDO1 MOCS1 FAAH
GDPD5 PGF SLC13A1 SGIP1 CHST1 SCARB2 SULT2B1 GPR183 HERC6 ACOT11 SLC6A11 ATP6V0E2 ALPK1 NRSN2 CCDC28A CD244 LYRM1 H2AC1 FYB1 GUCA2B PRRG1 CNN3 C19orf12 OAF CLEC16A
PNLIP PRPS1 ABCC3 IGF2BP1 UNC5C CTNNBL1 GOLGA3 SEZ6L2 TVP23B A4GALT CPA6 FRZB SNX11 EPB41L4A COCH TSPAN33 SLC2A12 MTUS2 WNT9A ZFP69 FANCL DNAH8 MAP2K6 CXCR4 CA4
DUOX1 APOL6 GALNT11 TMEM276 ADH1C KDM2B GRP PLA2G7 SNX5 PRR5L GPRC5B ACTC1 AMN TMEM116 CRYBB2 ELOVL5 PCBP4 SHFL IGFBP4 PAOX FIGNL2 CBR4 TDRD9 EXOSC5 AFAP1
CCDC68 OR2W1 DENND1C CCL21 ZNF691 SPECC1 ZFP90 NOS2 VAMP5 LPO ANO10 COL6A5 SLC25A28 PGBD1 TMOD4 C7orf57 TAP2 ZDHHC17 VAV3 CLDN23 DNAL4 SLC34A3 ELMOD1 PYROXD2 THTPA
MPG TMEM229B ACADL TRIM68 PRTN3 CIAPIN1 KLC2 KGD4 DNASE1L3 SCG5 RNASEL MSH5 RPA3 XPNPEP2 IFIT2 LYPLAL1 QTMAN NGFR CASP9 FRMPD1 TTC13 S100G SPATA2L DCAF17 CPEB1
PPP1R16B WHAMM EXOC1 ME2 KCTD4 DLEC1 ACAP3 C16orf54 PARP3 HDDC3 IQCH SBK1 CCL28 NCF4 CCDC126 CATSPERE USP53 SLC38A6 CLBA1 CCNB1IP1 GPNMB SPATA13 CD86 NUGGC MYO18B
ARL6IP5 FSCN1 ALPI ASB13 MAPK13 CRYM JADE2 SH3BP1 NDRG2 DDX23 CALML4 LSP1 PCSK6 UBE4A TRPM2 GLO1 PRSS33 PISD VWA2 SLC2A6 ALKBH3 PRNP PDE10A HPGD RAB2B
GDA GNPTG EPM2A CCDC9B ESAM NHLRC3 ZMAT4 RHOV DMTN MIEF1 HEMK1 PSMB9 LCMT1 FGF23 PRKD3 VLDLR EPOR TPMT FAH CYGB ITGA9 CLIC5 RIMS2 HADHB CORT
C14orf180 SDC2 ANKRD40 ZKSCAN1 SEPHS2 NUDT6 PPP1R14A OTOG THEM5 RGL3 PIANP RWDD3 C2orf76 WDTC1 ADORA2B

Study: GSE254848
Link: https://rummageo.com/term-search?q=GSE254848
